Organism: Homo sapiens
Source: Enrichr library LINCS L1000 Chem Pert
Set type: genes differentially expressed after treatment with a drug or compound
Resource: https://clue.io/

Up-regulated or higher (73):
- ACAP1 (ArfGAP with coiled-coil, ankyrin repeat and PH domains 1)
- AHCYL2 (adenosylhomocysteinase like 2)
- ALOX5AP (arachidonate 5-lipoxygenase activating protein)
- ANXA11 (annexin A11)
- APOC4 (apolipoprotein C4)
- APRT (adenine phosphoribosyltransferase)
- ARHGAP35 (Rho GTPase activating protein 35)
- ARID1A (AT-rich interaction domain 1A)
- ARID3B (AT-rich interaction domain 3B)
- ASAP2 (ArfGAP with SH3 domain, ankyrin repeat and PH domain 2)
- ASGR2 (asialoglycoprotein receptor 2)
- ASS1 (argininosuccinate synthase 1)
- ATP11B (ATPase phospholipid transporting 11B (putative))
- ATP6V0E1 (ATPase H+ transporting V0 subunit e1)
- ATP9A (ATPase phospholipid transporting 9A)
- BBLN (bublin coiled coil protein)
- BOP1 (BOP1 ribosomal biogenesis factor)
- C6orf62 (chromosome 6 open reading frame 62)
- CACNB2 (calcium voltage-gated channel auxiliary subunit beta 2)
- CAST (calpastatin)
- CAT (catalase)
- CBX4 (chromobox 4)
- CFAP68 (cilia and flagella associated protein 68)
- CLEC4A (C-type lectin domain family 4 member A)
- CMAS (cytidine monophosphate N-acetylneuraminic acid synthetase)
- CNOT8 (CCR4-NOT transcription complex subunit 8)
- CPS1 (carbamoyl-phosphate synthase 1)
- CTSV (cathepsin V)
- CUL4B (cullin 4B)
- CYLD (CYLD lysine 63 deubiquitinase)
- DR1 (down-regulator of transcription 1)
- EDA (ectodysplasin A)
- EDEM3 (ER degradation enhancing alpha-mannosidase like protein 3)
- EN1 (engrailed homeobox 1)
- ESR1 (estrogen receptor 1)
- FERMT2 (FERM domain containing kindlin 2)
- GAPDH (glyceraldehyde-3-phosphate dehydrogenase)
- HCG4B (HLA complex group 4B)
- HEATR1 (HEAT repeat containing 1)
- HFE (homeostatic iron regulator)
- HTR2C (5-hydroxytryptamine receptor 2C)
- HTR3A (5-hydroxytryptamine receptor 3A)
- INE1 (inactivation escape 1)
- INHBE (inhibin subunit beta E)
- ISL1 (ISL LIM homeobox 1)
- KDR (kinase insert domain receptor)
- LDLRAP1 (low density lipoprotein receptor adaptor protein 1)
- LSM14A (LSM14A mRNA processing body assembly factor)
- MAP2K2 (mitogen-activated protein kinase kinase 2)
- MARS1 (methionyl-tRNA synthetase 1)
- MTMR7 (myotubularin related protein 7)
- NALF2 (NALCN channel auxiliary factor 2)
- NCR3 (natural cytotoxicity triggering receptor 3)
- NOTCH1 (notch receptor 1)
- PSMA7 (proteasome 20S subunit alpha 7)
- PWP1 (PWP1 homolog, endonuclein)
- RELB (RELB proto-oncogene, NF-kB subunit)
- SLC25A16 (solute carrier family 25 member 16)
- TM4SF1 (transmembrane 4 L six family member 1)
- VPS26C (VPS26 endosomal protein sorting factor C)
- WFS1 (wolframin ER transmembrane glycoprotein)
- ZNF839 (zinc finger protein 839)
- ZNF84 (zinc finger protein 84)
- ZNF93 (zinc finger protein 93)
- ZNHIT1 (zinc finger HIT-type containing 1)
- ZNRF4 (zinc and ring finger 4)
- ZP2 (zona pellucida glycoprotein 2)
- ZRSR2 (zinc finger CCCH-type, RNA binding motif and serine/arginine rich 2)
- ZSCAN12 (zinc finger and SCAN domain containing 12)
- ZSCAN16 (zinc finger and SCAN domain containing 16)
- ZYX (zyxin)
- ZZEF1 (zinc finger ZZ-type and EF-hand domain containing 1)
- ZZZ3 (zinc finger ZZ-type containing 3)

Down-regulated or lower (41):
CCL24 ABCG1 C19orf53 CINP TMT1A EGOT POLG2 IFRD2 TGM1 B9D2 BCL2L10 IFNA2 KYAT3 TMEM109 ATP8A1 HLA-DMA BABAM2 COL10A1 CDC14B CADM4 H3C12 ABCB6 PPFIBP2 GPATCH8 PLXNA1
ENPP1 LAMB4 YRDC CDKL3 LARP1 HNRNPA0 RNASEH2A SLC26A1 NRG2 ATP6V0E1 AP4E1 IGFBP3 EIF4EBP1 DNAH6 ACAA2 PAK6

Gene list: CPC006 DV90 6H-akti-1/2-9.1
